Fluvoxamine (maleate)_HT-29
Homo sapiens, Harmonizome dataset Tahoe Therapeutics Tahoe 100M Perturbation Atlas

Fluvoxamine (maleate) perturbation in HT-29 cell line (Tahoe Therapeutics)

Set type: drug perturbation
Association: gene-drug perturbation associations by differential expression of gene following drug perturbation
Measurement: gene expression by RNA-seq

Increased expression (100):
EXT1, INTS6, CTBP2, SMAD3, HIVEP2, ABTB2, ERRFI1, LMO7, VEGFA, PDLIM5, ADARB1, EGFR, NDRG1, NCEH1, NTN4, CCNYL1, PLOD2, SNTB1, CTNNA1, ZSWIM6, IGF2BP2, FNDC3B, PRR5L, SPTBN1, TLE4,
LCOR, WLS, SAMD4A, AFF1, GBE1, P4HB, DNAJC3, LIMCH1, HIVEP1, MYOF, PCBP2, FAM13A, PPP1R15A, NEDD4L, AEBP2, KLF5, SHB, HSD17B2, ATXN1, SPTAN1, PITPNC1, NEBL, EPAS1, ADM, ZNF638,
TNFRSF21, EPS8L1, UTRN, ARHGAP32, SERPINA1, PDE10A, LUC7L3, FOXO3, DUSP16, FMNL2, CRIM1, CAMTA1, HOMER1, SERTAD2, MYEOV, EEPD1, YAP1, RBCK1, SRRM2, LRCH1, MYH9, MLLT3, PLEC, CMIP, TTC3,
DPP4, IFRD1, WNK1, CYP3A5, ADGRG6, KDM6A, ERO1A, ITPR2, FBXO32, SORL1, ZFAND3, RABGEF1, PLK2, CEMIP2, POF1B, DNHD1, RPL37A, MED13L, HNRNPA1, TRPS1, ATOSA, HERPUD1, NCOR2, FBXO11, BCAS3

Decreased expression (100):
- PTMA (prothymosin alpha)
- TXNRD1 (thioredoxin reductase 1)
- PABPC1 (poly(A) binding protein cytoplasmic 1)
- GAPDH (glyceraldehyde-3-phosphate dehydrogenase)
- TPT1 (tumor protein, translationally-controlled 1)
- RAD21 (RAD21 cohesin complex component)
- LYZ (lysozyme)
- ACTG1 (actin gamma 1)
- CD55 (CD55 molecule (Cromer blood group))
- S100A6 (S100 calcium binding protein A6)
- PTK2 (protein tyrosine kinase 2)
- RPLP1 (ribosomal protein lateral stalk subunit P1)
- PLAUR (plasminogen activator, urokinase receptor)
- NAMPT (nicotinamide phosphoribosyltransferase)
- ANXA2 (annexin A2)
- ZC3HAV1 (zinc finger CCCH-type containing, antiviral 1)
- EPS8 (EGFR pathway substrate 8, signaling adaptor)
- RPLP0 (ribosomal protein lateral stalk subunit P0)
- TMEM123 (transmembrane protein 123)
- RPS24 (ribosomal protein S24)
- LOC112694756 (uncharaterized LOC112694756)
- ACTN4 (actinin alpha 4)
- DIAPH2 (diaphanous related formin 2)
- RPL34 (ribosomal protein L34)
- NFKBIZ (NFKB inhibitor zeta)
- PAN3 (poly(A) specific ribonuclease subunit PAN3)
- EGR1 (early growth response 1)
- WWC1 (WW and C2 domain containing 1)
- HDLBP (high density lipoprotein binding protein)
- B4GALT5 (beta-1,4-galactosyltransferase 5)
- GCLC (glutamate-cysteine ligase catalytic subunit)
- GARS1 (glycyl-tRNA synthetase 1)
- SDC4 (syndecan 4)
- SLC12A2 (solute carrier family 12 member 2)
- WASF2 (WASP family member 2)
- RPL27A (ribosomal protein L27a)
- TAX1BP1 (Tax1 binding protein 1)
- ITPKC (inositol-trisphosphate 3-kinase C)
- KRT18 (keratin 18)
- ANKRD10 (ankyrin repeat domain 10)
- ATP1B1 (ATPase Na+/K+ transporting subunit beta 1)
- PATJ (PATJ crumbs cell polarity complex component)
- FRY (FRY microtubule binding protein)
- GCC2 (GRIP and coiled-coil domain containing 2)
- LRRFIP1 (LRR binding FLII interacting protein 1)
- MKI67 (marker of proliferation Ki-67)
- NECTIN2 (nectin cell adhesion molecule 2)
- CD2AP (CD2 associated protein)
- FTL (ferritin light chain)
- RPL4 (ribosomal protein L4)
- SLC7A11 (solute carrier family 7 member 11)
- LDHA (lactate dehydrogenase A)
- SQSTM1 (sequestosome 1)
- NF1 (neurofibromin 1)
- C6orf132 (chromosome 6 open reading frame 132)
- TRAM1 (translocation associated membrane protein 1)
- EIF3H (eukaryotic translation initiation factor 3 subunit H)
- PARP4 (poly(ADP-ribose) polymerase family member 4)
- MMP7 (matrix metallopeptidase 7)
- ZMYND8 (zinc finger MYND-type containing 8)
- ZNF292 (zinc finger protein 292)
- RPL12 (ribosomal protein L12)
- PTPN12 (protein tyrosine phosphatase non-receptor type 12)
- TRIB1 (tribbles pseudokinase 1)
- SLC45A4 (solute carrier family 45 member 4)
- ST3GAL1 (ST3 beta-galactoside alpha-2,3-sialyltransferase 1)
- RNF213 (ring finger protein 213)
- SLC38A1 (solute carrier family 38 member 1)
- GPRC5A (G protein-coupled receptor class C group 5 member A)
- NSMCE2 (NSE2 SUMO ligase component of SMC5/6 complex)
- TM4SF4 (transmembrane 4 L six family member 4)
- ASPH (aspartate beta-hydroxylase)
- NAALADL2 (N-acetylated alpha-linked acidic dipeptidase like 2)
- SEC31A (SEC31 homolog A, COPII component)
- S100A10 (S100 calcium binding protein A10)
- SEMA4B (semaphorin 4B)
- KPNB1 (karyopherin subunit beta 1)
- MAL2 (mal, T cell differentiation protein 2)
- JMJD1C (jumonji domain containing 1C)
- ANKRD12 (ankyrin repeat domain 12)
- ABHD2 (abhydrolase domain containing 2, acylglycerol lipase)
- ELF3 (E74 like ETS transcription factor 3)
- RPS21 (ribosomal protein S21)
- IQGAP1 (IQ motif containing GTPase activating protein 1)
- RPS16 (ribosomal protein S16)
- MYL12B (myosin light chain 12B)
- FOS (Fos proto-oncogene, AP-1 transcription factor subunit)
- ANKIB1 (ankyrin repeat and IBR domain containing 1)
- GFPT1 (glutamine--fructose-6-phosphate transaminase 1)
- DGKH (diacylglycerol kinase eta)
- DEK (DEK proto-oncogene)
- ST14 (ST14 transmembrane serine protease matriptase)
- POTEF (POTE ankyrin domain family member F)
- HMGA1 (high mobility group AT-hook 1)
- ENO1 (enolase 1)
- AVL9 (AVL9 cell migration associated)
- TNIP1 (TNFAIP3 interacting protein 1)
- IRF2BP2 (interferon regulatory factor 2 binding protein 2)
- KIF5B (kinesin family member 5B)
- ETV6 (ETS variant transcription factor 6)
